Set: Convergent Exaptation Alu Id GSE89588 1
Species: Mus musculus
Database: Enrichr library RNAseq Automatic GEO Signatures Mouse
Study: GSE89588
Set type: genes differentially expressed between conditions of a GEO RNA-seq study

Up-regulated or higher (250):
Pbk, Kcnh2, Nrm, Ss18, Armcx2, Entpd5, Ccn2, 9530068E07Rik, Npnt, Padi2, Ddr2, Hmgcr, Samd8, Angpt1, Phyhd1, Sulf2, Pld3, Aspm, Glipr1, Tmeff1, Sgcb, Rdx, Tlcd4, Chrna1, Smoc2,
Crip1, Pign, Cdkn2c, Snx27, Ogn, Tubb3, Atp1a2, Abca7, Ptprs, Cdk2, Col3a1, Slc1a3, Col8a2, C1qtnf3, Ryr3, Rell1, Peg3, Tnc, Casp3, Zbtb47, Chmp3, Gfra1, Irx3, Adamts1, Klhl30,
Usp15, Il6st, Plp2, Col12a1, Lrrc17, Plxnd1, Plcb3, Ca3, Gpr153, Ywhah, Hspa12a, Pde8a, Igfbp5, Vegfa, Surf4, Gdf11, Jun, St3gal5, Peg10, Cd248, Plau, Zim1, Gxylt2, Tspan9, Prl2c3,
Igsf8, Sema3f, Crabp2, Idh2, Selenof, Top2a, Lamb2, Aldh1l2, Dio2, Ace, Atp6ap2, Fam8a1, Inhbb, Nid2, Tln2, Ephb6, Mmp2, Prpsap1, Slc29a1, Slc9a9, Fn1, Serpinb1a, Sun2, Islr, Pak2,
Matn2, Arpc1b, Txnrd2, Nkain1, Sulf1, Socs2, Itga7, Ltbp4, Arhgap11a, Cd74, Snrpb, Asph, Edil3, Tmem119, Enpp1, Rab8b, Acta2, Septin2, Fgfr4, Atp6ap1, Zeb1, Dhx33, Cd200, Loxl1, Gopc,
Capn3, Snn, Abhd17a, Mgp, Fndc1, Dtx4, B3glct, Kntc1, Pdpn, Anapc5, Ifitm1, Nek2, Sema4c, Plxna3, Igfbp2, Mfsd1, Ephb3, Vasn, Adamts16, Htra3, Agrn, Tnnt1, Reep5, Tenm3, Ptn,
Fbn1, Ggcx, Olfml2b, Exoc4, Pdgfrb, Ssc5d, Hycc1, Postn, Ncapg2, Eps15, Synpo2l, Fbxo32, Spon2, Sema3b, Tmod1, Lix1, Srpx2, Egr2, Spock2, Slc7a5, Dapk2, Xirp2, Sox11, L1cam, P4ha1,
Hyou1, Apln, Usp22, Slc16a1, Pdgfc, Sema3d, Plekhg5, Lrp4, Hif1a, Fhl1, Bgn, Wnt10a, Cdk5r1, Lage3, Adamtsl3, Slc7a2, Ppp1r21, Adgrl1, Cst3, Ankrd13a, Mxra8, Ltbp2, Ccdc80, Zfta, Retreg1,
Ly6a, Kif15, Megf6, Prelp, Adgra2, Emilin1, Synpo2, Wnt10b, Nptxr, Zhx3, Cemip2, Cdk16, Ptbp3, Plscr3, Igfbp7, Cp, Pcdh18, Gja1, Pdk1, Olfml3, P3h4, Adamts4, Col4a2, Nelfb, Hexa,
Itga11, Efhd1, Sertad4, Aebp1, Fam20a, Nt5dc2, Clmp, Podnl1, Mtss2, Ttn, Tril, Iqgap3, Kctd15, Gpr155, Ptgfrn, Aff4, Ddah2, Fam20c, Pltp, Sema3a, Ccng2, Anln, Tcf19, Tgfb3, Col5a2

Down-regulated or lower (250):
Scmh1, Acsbg1, Rnpep, Nfkb1, Wdr70, Adss1, Eif3h, Akr1a1, Echdc2, Elp3, Macroh2a1, Ftl1, Glipr2, Tmem86a, Smg5, Snrpa1, Aldh3a1, Cd2ap, Tap1, Polr1c, Pdcd4, Fetub, Lxn, Unc119b, P2rx6,
Tiam1, Acy3, Fcgbpl1, Ifi35, Tinagl1, Sqor, Ptk2b, Sting1, Dcxr, Dbp, Ccnd1, Ada, Galnt6, Mocs1, Dglucy, Pgd, Hmga2, Gstm1, Cct2, Ccng1, Stau1, Copz1, Cdkn1a, Gale, G6pdx,
Plscr1, Krt13, BC052040, Specc1, Stap2, Cd24a, Adgre5, Wfs1, Kank3, Gsto1, Krt19, Bax, Nrn1, Sesn2, Gss, Wipi1, Fam149a, Nipsnap1, Chchd5, Cxcl12, Angptl4, Il18rap, Gstm2, Meis2, Nr1d1,
Robo3, Dera, Eif2d, Gsta4, Als2cl, Atp1a3, Thyn1, S100a11, Triobp, Sri, Parvb, Ei24, Hdac11, Zswim4, Gnpda2, Glrx3, Ppp3ca, AIM1, Vps26a, Tbc1d2, Sod3, Sf3b3, Ptp4a3, Dock8, Ccnd2,
Dpp3, Sfxn1, Hba-a1, Exoc7, Rps27l, Nop53, Rps10, Cpt1a, Inka2, Laptm4b, Gstt3, Nqo1, 2200002D01Rik, Mogat2, Tjp2, Slc48a1, Prdx6, Cdc34, Dok4, Disp2, Ephx1, Enpp5, Eola1, Adgrg3, Tmem176b,
Pold4, Hmga1b, Galk2, Lypla2, Fbxw8, Anxa8, Rpl6, Etv4, Mink1, Nhsl3, Hoatz, Tcea3, Slc22a23, Phlda3, Btg2, Letmd1, N4bp1, Mmd, Atg9b, Rpl13a, Commd9, Esd, Nptx1, Pcyt1b, Gm15772,
Eps8l2, Tbx3, Zmat3, Psmd5, Capg, Lamb1, Timp3, Mllt1, Abhd4, Areg, Cdc42bpg, Slc2a9, Cpt1c, Fbxo6, Aga, Ak1, Txnl4a, Llgl2, Cpped1, Acad12, Prkg2, Psrc1, Trib1, Tap2, Spint1,
Patl1, Thbs2, Pml, Blnk, Pdxk, Etfb, Upp1, Cpne1, Ctnnal1, Tbc1d22a, Ercc5, Fscn1, Saal1, Tpt1, Nherf1, Pitpnm2, Kcnk2, Ap3s2, Cat, Pparg, Mdm2, Mgst1, Mettl27, Nmnat2, Arpc1a,
Slc16a13, Gne, Fbxw9, Trp53, Pidd1, Rbms1, Kirrel3, Msln, Urm1, Rbm42, Eif2a, Tbrg1, Gatd1, Sgsm1, Fam110c, Rps27, Slc19a2, Gyg1, Msantd4, Dyrk3, Cfap300, Igfbp3, Lgals9, Rpap1, Dynlt1b,
Rap1gap, Epn1, Rps4x, Eda2r, Pea15a, Dcaf4, Tkt, Eif4b, Arhgap1, Cryab, Plin4, Ctxnd1, Cobll1, Pierce1, Crebl2, Ube2g2, Fer1l6, Rpl28, Gpx1, Ehd1, Cgnl1, Gjb4, Ereg, Tomm6, Acot7
